Gene set: LJP005 HCC515 24H-BYL719-3.33
Species: Homo sapiens
Database: Enrichr library LINCS L1000 Chem Pert
Set type: genes differentially expressed after treatment with a drug or compound
Resource: https://clue.io/

Up-regulated or higher (31):
CD36, STK10, JCHAIN, C4BPA, CFB, SEL1L3, LXN, IGHM, UBXN4, PLAAT4, AZGP1, PDZK1IP1, SEC14L1, TRIB2, CYP4B1, ACSL1, VNN1, PLIN2, FXYD3, GSAP, ARG1, MLPH, TACSTD2, PLAT, S100A8,
PDGFC, TNFSF10, IGL, APOC1, IGKV4-1, IGLJ3

Down-regulated or lower (35):
PKM AREG PTMA ACTG2 FKBP14 PRPF4 SOX9 PTN TUBA4A PFKP NAP1L3 TIAM1 GUSBP3 ALDH18A1 MYLK TGFBI S100A2 ENO1 TYMS ACTA2 IGFBP3 LGR5 GMDS GSN LITAF
COL14A1 SERPINB5 ITM2A SCRG1 TFAP2B COMP HELLS PGAM1 PTPRC CDKN2A
